Organism: Homo sapiens
Source: Harmonizome dataset LINCS L1000 CMAP Chemical Perturbation Consensus Signatures
Set type: small molecule perturbation
Association: gene-small molecule associations by differential expression of gene following small molecule perturbation
Measurement: gene expression by L1000 assay

Increased expression (230):
UBE2L6, FEZ1, RAMP2, H2BC21, EFNB3, COLEC12, KIFBP, PCDHB6, ASCC3, CIDEC, HDAC4, BTN3A3, GYG2, IRF2, LDHA, KIF11, ERCC5, PSME1, OLFML3, GALR2, PLCG1, FXYD1, CIDEA, TPM1, SOX13,
NYNRIN, FBXL5, ATP5IF1, FBLN1, TENT4A, ECI2, PNMA1, TNNI3, HROB, HLA-B, HLA-C, TUBB2B, SRGAP3, TUBA3D, PRG4, PRRX2, S100A13, GPD1, SLC22A17, H1-2, PSMB9, HOXD10, GOLM1, NDC80, BTN3A1,
ELMO2, CASP7, NENF, AK1, PSMB8, CAT, FYN, ADGRG2, VAMP5, SLC67A2, CDC25B, SMPD1, LAMB1, SNED1, HADHA, TOMM70, SCAMP3, BMERB1, PCDHB13, ITGAL, MOB1A, MYL7, DHX29, CLSTN1, PCDHGA3,
CADM3, PLCL2, SLC25A3, FGD1, ATMIN, MICB, HLA-G, CLTCL1, SPCS3, HOXD11, GMPR, CCDC70, PRKACB, SEMA4D, RALYL, PANK2, SYNRG, ING2, PPP1R2, TAP1, SLC4A3, SPAG5, DTX3, CIB2, GPR161,
ETNK2, TCEA2, NFATC4, TRMT5, MAST1, S100A3, MYBL1, MDFIC, SRGN, GNAL, MTMR1, KLHDC10, RAP1B, ABCD1, SSTR4, DPY19L1P1, RASIP1, IFI35, HLA-F, KAZALD1, TMEM74B, IFI16, KLK13, GZMB, XCL1,
TMEM131, NSG1, IFT27, SMPDL3B, ESPL1, KLHDC2, AGT, MAF, GRHPR, APLNR, VOPP1, BLVRA, C1QL1, HACD2, HS2ST1, ALDH1A2, FAM107A, TMEM158, ADAMTS2, COL2A1, SLC25A44, MMP1, CAMK2N1, RAP1GAP, COQ3,
TNFRSF25, GBP2, TAPBPL, PODXL2, ITPKB, FRG1, TOB2, SOHLH2, PMP22, YES1, RERE, COL9A2, TRIM68, TMX4, KLRD1, PCDHA3, SIDT2, PCDHGA9, PLA2G2A, CASS4, PTPRA, PRSS50, YIPF3, CEMIP2, RNF144A,
CBR4, ECH1, TROAP, SOAT2, H2AC6, ADD3, BAZ1B, FAM111A, NELFE, ERBB2, TBX1, IL11RA, SNRNP27, WNT6, EDAR, CDK5R1, EZH1, SOD3, BCL11B, PPP1R8, DCTN3, PRAME, NDEL1, TIMP2, ZAP70,
AURKB, CUL4B, ATAT1, UFSP2, TKTL1, DRC11, CEP76, ZDHHC7, CTSL, SMPD3, RALBP1, C5orf22, ACTN3, TGM3, PBK, GCC2, CLEC3B, STXBP1, CRNN, PLEKHF1, MBNL1, CASP3, ZNF329, BTN3A2, DTNA,
ASAP3, OMP, NELL2, VPS39, NPBWR2

Decreased expression (286):
HTR1E, ETS2, PTPN1, GNL3L, DCAF13, ITPR1, TBC1D8B, NUFIP1, LDAF1, CYP11B2, TNFSF15, SLC18A1, HK2, ZNF93, CNOT7, SMG1, CEP83, METTL8, MYF5, TAF1D, HACD3, ATG7, PTER, BCAT1, ASH1L,
EPB41L4B, BDH1, CHM, SLC25A37, AGTR2, KPNA1, SIRPB1, ZNF224, SCAI, TLR5, SHC3, CGREF1, DCAF17, POLR1F, ZXDB, ETV6, MAP3K20, MDM4, ATG10, PDP1, DMD, BID, SPPL2B, IKZF2, PLCB4,
CD82, AZIN1, ZNF22, SLC35E1, GUSBP3, RUFY3, FEV, PSMG1, ITGA1, REPS1, CDC42SE1, RFTN1, ENTR1, FAM163A, ATF7, CRYGD, ARMCX4, FLCN, CTTN, YAP1, TFB1M, RNF19A, NPIPB3, MYO1B, NEAT1,
RASA2, RAB38, ANKRD49, DENND4A, EEA1, RGS5, CAB39L, KCNJ8, CDHR1, NBEA, QTGAL, ADGRE2, ARHGAP22, LRRC37A4P, ARHGAP32, TSEN2, ZNF506, UNC13A, MYOG, CDK6, PPFIBP1, HSPA9, STK16, NR1H4, VPS13A,
LAT2, PHC3, DOP1B, CCNB1IP1, ABCB1, SNRPN, SCRN3, MLLT10, CAPG, ESR2, SIGLEC15, TAS2R3, SYNJ2, ADAMTSL3, RRH, FRY, TAAR3P, BAHCC1, SUGCT, SLC25A12, NME6, GTF2F2, FGF12, TUBGCP4, TRPV6,
OGT, RPL4, CYP2R1, GLOD4, CACNA1D, VDAC1, ZNF85, DEPTOR, TBX4, SH2D3C, KXD1, STARD13, PTCD2, IRAK3, PLIN3, NOP10, DCAF16, STX17, LINC00472, PREPL, FRMPD4, TMEM212, UAP1L1, PPARA, CYP11B1,
EXOC5, KHDRBS3, FOS, AGPAT5, MED13, ZBTB44, CNPY4, LINC00474, AMPD3, ADAMDEC1, HEATR1, NIPBL, CRYZ, TAS2R4, GTF2H3, AGPS, GSTP1, EDEM3, GTF2H1, MCPH1, ADGRF1, CSNK1A1, SLC44A1, ZBTB24, CERS4,
TMEM63A, ARFGEF2, PPP3R1, GNA14, SLC7A2, CSRNP3, DLGAP2, CDKN2AIP, ALDH3B2, ZNF750, RFX7, ERCC4, NAA15, QTRT1, MTHFS, MTAP, DCAF10, SERPINI2, ABCA11P, TTLL7, PLEKHA2, LAS1L, TGM4, ELAVL3, EXOSC5,
STXBP2, VEZT, TRMT112, LINC01278, UBXN7, SSPN, AP1S1, GUCY1A1, SPACA1, LILRB4, WRNIP1, SCIN, CD101, TAF1, PIN4, CEP295, HTR1F, ATG16L1, RGS1, USP49, ZNF430, ZBTB43, S100A14, INSR, UBIAD1,
CACNB4, KPNA5, CACNG3, CSF2RA, RAB14, SATB2, KCNA3, RPS6KB1, RAD50, LILRA2, RPA4, LPAR4, SOS1, HUNK, GK3, ZNF345, SNORA21, ZNF669, RAB3GAP1, SMIM2, RPS25, PUS1, ADORA2B, JRKL, JUP,
CUL5, MFSD6, ENC1, TGIF2, CAMKMT, THUMPD2, AK2, CORO7, CRH, FFAR2, CREBZF, MCM3AP-AS1, AKT3, INHBC, DGKI, RALGPS2, GEMIN8, PTPRT, EGR1, VASP, OR2B2, NLRP3, TMEM209, CLIC2, PTPN3,
TNIK, FABP2, ARF6, TBL1Y, ITGA2, ARMC9, MEG3, C8orf44, GPATCH4, TDRD1, ZNF253

Gene list: BRD-K96604397
